# CRCGN016_MCF10A.TP53.M_24H:K17

Organism: Homo sapiens
Source: Harmonizome dataset Carcinogenome Chemical Perturbation Carcinogenicity Signatures
Set type: small molecule perturbation
Association: gene-small molecule perturbation associations by differential expression of gene following small molecule perturbation
Measurement: gene expression by L1000 assay

acetaldehyde 34.6 um perturbation at 24 h in MCF10A.TP53.M (Carcinogenome)

Increased expression (33):
- TCTN1 (tectonic family member 1)
- MNAT1 (MNAT1 component of CDK activating kinase)
- KDM5D (lysine demethylase 5D)
- INPP4B (inositol polyphosphate-4-phosphatase type II B)
- IDE (insulin degrading enzyme)
- STIMATE (STIM activating enhancer)
- EIF1AY (eukaryotic translation initiation factor 1A Y-linked)
- DDX3Y (DEAD-box helicase 3 Y-linked)
- CADM1 (cell adhesion molecule 1)
- USP9Y (ubiquitin specific peptidase 9 Y-linked)
- ALDOC (aldolase, fructose-bisphosphate C)
- TCFL5 (transcription factor like 5)
- UTY (ubiquitously transcribed tetratricopeptide repeat containing, Y-linked)
- SFTPB (surfactant protein B)
- NLGN4Y (neuroligin 4 Y-linked)
- ADGRE2 (adhesion G protein-coupled receptor E2)
- MERTK (MER proto-oncogene, tyrosine kinase)
- ALDH18A1 (aldehyde dehydrogenase 18 family member A1)
- ATF7IP2 (activating transcription factor 7 interacting protein 2)
- PHKA1 (phosphorylase kinase regulatory subunit alpha 1)
- PSMD10 (proteasome 26S subunit, non-ATPase 10)
- LYN (LYN proto-oncogene, Src family tyrosine kinase)
- LILRB1 (leukocyte immunoglobulin like receptor B1)
- RFX5 (regulatory factor X5)
- ZFY (zinc finger protein Y-linked)
- GALK1 (galactokinase 1)
- SATB1 (SATB homeobox 1)
- TCTN3 (tectonic family member 3)
- APH1B (aph-1B gamma-secretase subunit)
- PXMP4 (peroxisomal membrane protein 4)
- LAG3 (lymphocyte activating 3)
- SOD1 (superoxide dismutase 1)
- FGGY (FGGY carbohydrate kinase domain containing)

Decreased expression (24):
LDHD, CHMP4B, DHRS7, HEATR1, ETFB, KRT14, COTL1, ACO2, C1QBP, PRCP, OARD1, SMC1A, NDUFS2, BASP1, CYP4F8, SUPV3L1, LOC124905557, PSMD7, DNAJC2, GAR1, TFPI2, TWIST1, TMEM164, TSTD1
